# CRCGN014_HEPG2_3H:C20

Organism: Homo sapiens
Source: Harmonizome dataset Carcinogenome Chemical Perturbation Carcinogenicity Signatures
Set type: small molecule perturbation
Association: gene-small molecule perturbation associations by differential expression of gene following small molecule perturbation
Measurement: gene expression by L1000 assay

iq 38.4 um perturbation at 3 h in HEPG2 (Carcinogenome)

Increased expression (29):
ADRB2, PTK2, DHX29, TGFBR2, NFIL3, MSRA, IKZF1, CASP2, GNAI1, MAP7, SUPV3L1, DIPK1A, PLS1, CCNA1, PLSCR3, UBE2L6, TEX10, E2F2, KIF14, ETS1, CYCS, TIAM1, FZD7, CHN1, GPATCH8,
DDX42, ST3GAL5, BNC1, CD40

Decreased expression (24):
- AKR7A2 (aldo-keto reductase family 7 member A2)
- RPS4Y1 (ribosomal protein S4 Y-linked 1)
- NFKBIA (NFKB inhibitor alpha)
- LDHD (lactate dehydrogenase D)
- PCNA (proliferating cell nuclear antigen)
- OXA1L (OXA1L mitochondrial inner membrane insertase)
- ST6GALNAC2 (ST6 N-acetylgalactosaminide alpha-2,6-sialyltransferase 2)
- IARS2 (isoleucyl-tRNA synthetase 2, mitochondrial)
- ZNF586 (zinc finger protein 586)
- HMGCS1 (3-hydroxy-3-methylglutaryl-CoA synthase 1)
- MAP4K4 (mitogen-activated protein kinase kinase kinase kinase 4)
- TLCD3A (TLC domain containing 3A)
- GNAS (GNAS complex locus)
- GLOD4 (glyoxalase domain containing 4)
- TXNDC9 (thioredoxin domain containing 9)
- COG2 (component of oligomeric golgi complex 2)
- RNF167 (ring finger protein 167)
- YTHDF1 (YTH N6-methyladenosine RNA binding protein F1)
- TLR4 (toll like receptor 4)
- TCTN1 (tectonic family member 1)
- SLC35F2 (solute carrier family 35 member F2)
- AKR7A3 (aldo-keto reductase family 7 member A3)
- BIRC2 (baculoviral IAP repeat containing 2)
- TCFL5 (transcription factor like 5)
